NVP-BHG712_LoVo
Homo sapiens, Harmonizome dataset Tahoe Therapeutics Tahoe 100M Perturbation Atlas

NVP-BHG712 perturbation in LoVo cell line (Tahoe Therapeutics)

Set type: drug perturbation
Association: gene-drug perturbation associations by differential expression of gene following drug perturbation
Measurement: gene expression by RNA-seq

Increased expression (100):
GPRC5A EEF2 RPL3 RPS12 LOC112694756 EEF1A1 PRELID2 MGAT5 HSPA8 RACK1 PDZD8 EEF1G NDRG1 RPL37 HSP90AB1 PABPC1 RPL37A TMBIM6 PTEN ANXA11 ERO1A RPS17 PHLDA1 ITPRID2 MYH9
PLEC RPS8 MCL1 HNRNPA1 P4HB PCBP2 SH3RF1 BNIP3L RPS20 SAMD5 RPS27 RNF43 AVL9 RPS18 ATXN1 PGM3 HSPA9 RPL27 ZNF292 AFF1 DST ITGB1 TPM3 KMT2E RPS2
TNFRSF21 UBA6 RPL39 HIVEP2 SLK ENO1 RPS4X PKM MLEC PRPF8 FRMD5 SEMA3C AKAP9 RHOA FHL2 ACBD3 EPHA2 PPP1R15A WWOX SERPINB1 CALU TNFAIP8 EIF4B CD46 TNIP1
RPL7 GOLPH3 KIAA1671 OCLN NUP58 CLIP2 UGCG PHC3 BRD2 RPS25 ASS1 FAT1 OPTN TMEM106B MYL6 YWHAZ CYP2S1 MIDEAS CALR SNRNP200 SRRM2 RTN4 ITGB4 FLNA GALNT3

Decreased expression (100):
THSD4, LMO7, CD55, MDM2, FLNB, SLC7A11, EPS8, PTMA, PARP14, ZC3HAV1, SLCO1B3, PTPRB, PDE4D, TMSB10, HNRNPH1, SLCO1B3-SLCO1B7, MSI2, RBM25, PTPRK, SP100, RIGI, ACTG1, GMDS, STAT1, B4GALNT3,
LAMA4, OXSR1, IARS1, MYOF, HSPA5, PTPRR, NT5C2, TAF1D, PPP3CA, IL1RAPL1, HNRNPA2B1, PTPRG, ANKHD1, NPM1, RAP1B, ARIH1, TCF12, DDX60L, P3H2, MYO1E, CATSPERB, RIMKLB, FBXO11, AOPEP, YBX3,
IMMP2L, PLSCR1, RAB7A, GCC2, ANKRD11, MTHFD1L, TC2N, GARS1, CYSTM1, MYO1D, RPL32, ZCCHC7, SLC38A2, MX2, IER3, PATJ, GDF15, ASNS, XAF1, RNF213, DDX5, SERINC5, LGR5, GFPT1, TBC1D8,
PALLD, IFRD1, WARS1, NAP1L1, MCU, AP3B1, CDC42BPA, IFIH1, ADIPOR2, ERC1, CTNNA1, EIF1, COBL, RRBP1, TRIM2, KLF5, RBBP6, PELI1, AHCYL2, USP15, GPBP1, RPL19, CUX1, VCL, PHF14
